Organism: Homo sapiens
Source: Enrichr library LINCS L1000 Chem Pert
Set type: genes differentially expressed after treatment with a drug or compound
Resource: https://clue.io/

Up-regulated or higher (45):
- BEX4 (brain expressed X-linked 4)
- CDK6 (cyclin dependent kinase 6)
- MPP3 (MAGUK p55 scaffold protein 3)
- PPP2R5D (protein phosphatase 2 regulatory subunit B'delta)
- KLK13 (kallikrein related peptidase 13)
- TATDN2 (TatD DNase domain containing 2)
- GSTT4 (glutathione S-transferase theta 4)
- DGKI (diacylglycerol kinase iota)
- APOE (apolipoprotein E)
- KIAA0319L (KIAA0319 like)
- ECPAS (Ecm29 proteasome adaptor and scaffold)
- ZZEF1 (zinc finger ZZ-type and EF-hand domain containing 1)
- API5 (apoptosis inhibitor 5)
- ZSCAN12 (zinc finger and SCAN domain containing 12)
- CREB1 (cAMP responsive element binding protein 1)
- ADCK2 (aarF domain containing kinase 2)
- CTSE (cathepsin E)
- GATD3 (glutamine amidotransferase class 1 domain containing 3)
- TMEM8B (transmembrane protein 8B)
- RAB27A (RAB27A, member RAS oncogene family)
- ADSL (adenylosuccinate lyase)
- TAF7L (TATA-box binding protein associated factor 7 like)
- CIB2 (calcium and integrin binding family member 2)
- TFEC (transcription factor EC)
- HMBS (hydroxymethylbilane synthase)
- MMP1 (matrix metallopeptidase 1)
- ATP6V0A4 (ATPase H+ transporting V0 subunit a4)
- AKR1C1 (aldo-keto reductase family 1 member C1)
- CLN5 (CLN5 lysosomal BMP synthase)
- C1orf56 (chromosome 1 open reading frame 56)
- IPPK (inositol-pentakisphosphate 2-kinase)
- FERMT2 (FERM domain containing kindlin 2)
- TBPL1 (TATA-box binding protein like 1)
- ARL2BP (ARF like GTPase 2 binding protein)
- ZNF862 (zinc finger protein 862)
- IL1R1 (interleukin 1 receptor type 1)
- IL6ST (interleukin 6 cytokine family signal transducer)
- AK2 (adenylate kinase 2)
- ARFGAP1 (ARF GTPase activating protein 1)
- PDHX (pyruvate dehydrogenase complex component X)
- ZYX (zyxin)
- IL12A (interleukin 12A)
- CAPRIN1 (cell cycle associated protein 1)
- GHR (growth hormone receptor)
- ZSCAN16 (zinc finger and SCAN domain containing 16)

Down-regulated or lower (109):
SPDL1, TLX2, DNAJC6, GINS4, ZWILCH, IL21R, CPNE3, SH3BP5, KLF9, MNAT1, USP14, ESR1, GLP2R, STX1A, CDC14A, ANP32A, OPLAH, TMEM97, CCR9, EIF4B, ABCB6, HDAC6, CHML, APOE, IL16,
ATP8B4, SPAG7, FAM131B, CLDN11, ZXDB, IFNA2, ARID5B, ATP11A, CDC42SE1, ZWINT, CTF1, XPO7, ITCH, CA4, TBC1D1, WSB1, CDKN1C, AAK1, JPT2, PTK2B, CLEC16A, HUS1, CDK18, YWHAE, DTL,
CRB1, H2AC11, GPR22, PFKL, ZSWIM1, ARL4D, ANXA11, OGT, TANC2, BMAL1, CD247, PVR, EDNRB, DIMT1, AMDHD2, SMNDC1, CASP3, GIPR, HNF4G, CMPK1, SGF29, ZXDC, BHLHE40, SUV39H1, BTRC,
RPN1, DNTTIP2, TASOR2, ARID4B, HHLA1, TGM1, DPYSL4, CCHCR1, PRRC2C, ENPP1, REEP5, WASHC4, CAPRIN1, KLHL21, DNAI2, CCNC, CTRL, NCR1, SMIM2, GNAS, ZSCAN5A, ZNF586, VAMP2, WASHC3, CDC16,
LPAR2, NALF2, ASB4, ZNF10, C6orf62, HEY1, DPYSL3, ARSL, NR2E3

Set: CPC006 SKMEL1 6H-16-hydroxytriptolide-0.08
